Organism: Homo sapiens
Source: Enrichr library RNAseq Automatic GEO Signatures Human
Set type: genes differentially expressed between conditions of a GEO RNA-seq study

Up-regulated or higher (250):
TCF21, MGAT5, AQP1, ALS2CL, RP11-766F14.2, LGI2, GM2A, POPDC1, SALL4, CHST2, TMC6, ATCAY, ST6GAL2, MX2, SHC3, HAS3, NR1H3, GREB1, DYSF, C1QTNF3, MSR1, ZNF432, KISS1, EPPK1, AJAP1,
NECTIN4, SERPINB5, DSP, STAT2, BMP2, MAFB, TM4SF19, CTPS1, ANKRD1, RXFP1, KRT17, JPH2, CPE, ITGAX, KRT7, SPANXA2, CD163, DCBLD1, KRT81, PARM1, KRT14, CCND2, SAMD9, SHC4, TLL2,
IL18, SERINC2, ERV3-1, IL13RA2, PGR, CCN2, SPANXA1, OAS1, DRD2, LRRC61, NCF2, TNFAIP3, SNAI2, HTRA1, COL23A1, P3H2, RASSF4, CTSS, CORO6, BDNF, SYNM, ROS1, PCDH7, PRAG1, NKAIN4,
EFNB2, PI16, CES1, KRT34, MYOCD, XAF1, SFRP1, ENC1, SUSD2, PDPN, ADAMTS7, RASGRF2, LRRK1, MCAM, CD36, NEFL, IGSF3, AMZ1, MDM2, COL4A1, IGF1R, MMP24, SPATA18, PLXNA4, INPP5D,
FIBCD1, CSPG4, DAZL, CRMP1, ADAMTS14, GABRP, INA, SLC1A3, PRL, AGRN, LGALS9, CYBB, CD226, PTCHD4, CH507-42P11.8, LGMN, ITGB3, PDZD2, RSAD2, TRIM55, GPAT2, SYTL5, SLC22A3, IFI6, COL5A3,
OAS2, AFF3, EMILIN2, GDF6, ISG15, C1QB, PLA2G7, CRISPLD2, MYO18B, BP-21264C1.1, APOE, XG, GAL3ST4, LRMDA, CALB2, OAS3, C2CD3, NKD1, DGKI, MEGF6, NEFM, DTX4, IGFL2, HES2, FZD4,
IFFO2, HAPLN1, MYH3, ADGRF5, GPC4, KCND3, APOC1, MAGEA4, EXTL1, AMIGO2, IL17RD, PGF, ITGA1, PLEKHA7, SIGLEC1, CSMD2, IFIT1, KIF5A, ATP2A3, KCNE4, SYNPO2, ZFHX2, WFDC1, ADAMTS9, ALPK2,
FNDC1, RIGI, CDH23, AFAP1L2, LAMC2, PWWP3B, RASSF2, TP53I3, F3, SLC7A8, FRY, CCDC3, DPP4, MX1, SERPINB7, ACTC1, SARM1, EPSTI1, LAPTM5, MFAP5, KRT13, RBP1, SLC44A3-AS1, PPME1, NTRK2,
ZBED10P, IFI27, EFHD1, MAMDC2, PIK3AP1, NEDD9, GJA5, MYRF, ZNF841, FGD6, KRT8, COL4A2, SLC20A2, TNFRSF19, CBLB, ACP5, FHL1, ADAM19, CRIM1, GABBR2, ANO1, LY6D, SHROOM3, INKA2, IRF7,
HLA-DMB, TIMP3, LGR6, PLEKHG4B, FGFR2, WNT5A, SUGCT, ID2, NPTXR, SIPA1L2, IFIH1, CALB1, JAG1, MAGEB2, SLC6A6, CSMD3, TPST2, IFI30, SYNPO2L, SHROOM2, PCDH10, PMEPA1, SLAMF7, CCDC9B, INHBA

Down-regulated or lower (250):
ABCA3, ABCA8, ABTB3, ACTG1, ADAMTS6, ADAMTSL1, ADD2, ADD3, ADGRA2, ANKRD28, ANLN, ANPEP, AOX1, APCDD1L, ARHGAP11A, ARHGAP18, ARHGAP22, ASPM, ATAD2, AXL, BCAR3, BIRC5, BMAL2, BMPER, BUB1,
BUB1B, C1orf21, C1R, CAMK2N1, CCL2, CCNA2, CCNB1, CCNI, CD274, CD44, CD82, CDC20, CDC25B, CDH4, CDON, CENPE, CENPF, CEP55, CHI3L1, CIT, COL1A1, COL1A2, CRYBG1, CTDSP2, CTNNAL1,
DCBLD2, DDIT4L, DEK, DEPDC1, DHFR, DHRS3, DIAPH3, DKK1, DLGAP5, DPYD, DRAM1, EEF1A1, EGR1, EIF3E, EIF3H, EIF4B, EMB, EMILIN1, EMP1, ESM1, ETV5, FAM20C, FKBP5, FOXM1, FZD6,
GATA2, GATA4, GCNT1, GDF5, GFPT2, GFRA1, GNG11, GRIK5, GSDMD, H1-2, H1-3, H1-4, H1-5, H2AC11, H2AC12, H2AC13, H2AC16, H2AC17, H2AC7, H2AC8, H2BC10, H2BC14, H2BC17, H2BC18, H2BC7,
H3C10, H3C14, H3C15, H3C2, H3C3, H3C8, H4C11, HAS2, HGF, HMGA1, HMGB2, HNRNPA1, HNRNPD, HSPB6, IFITM2, IGFBP5, IGFBP6, INSYN2B, IQGAP3, ITGA2, ITGA4, ITGA6, ITGBL1, ITPR3, IVL,
KIF11, KIF14, KIF20B, KIF4A, KIFC1, KITLG, LDB2, LMNB1, LMO4, LOXL1, LPAR1, LRP11, LRRN4CL, LTBP2, LTBP3, LXN, MAN1A1, MAP4K4, MASP1, MCM5, MCM6, MELK, MET, MFAP4, MGAT4B,
MKI67, MME, MTSS1, NCAPG, NF2, NFIC, NFIX, NPNT, NSD2, NUCKS1, NUDT21, NUP210, NUSAP1, P4HA1, PAICS, PAPPA2, PBK, PCOLCE, PDCD4, PLAT, PLEKHA2, PLK1, PRC1, PRKCA, PRRX1,
PSD3, PSIP1, PTGFR, PTP4A2, PTPA, PTPRF, PTTG1, PTX3, PXN, RACGAP1, RAD21, RARG, RASA1, RBPJ, RIMS2, RPL10, RPL10A, RPL13A, RPL17, RPL21, RPL22, RPL22L1, RPL3, RPL9P8, RPS13,
RPS18, RPS2, RPS20, RPS6, RPS8, RPSA, RRM2, S100A4, S100A6, SELENOP, SEMA4B, SERPINE2, SERPINF1, SHCBP1, SLFN11, SLIT2, SMC4, SMIM3, SMURF2, SPAG5, SPC24, SPOCK1, SSBP4, SSX2IP, STC1,
SULF1, SYT7, TGFB1, TGFBR2, TLE3, TMEM158, TMT1A, TNS2, TNS3, TOP2A, TOR4A, TPBG, TPI1, TPX2, TRAPPC9, TUBA1B, TUSC3, UACA, UAP1, UHRF1, VEGFC, WNT2B, XPOT, ZCCHC24, ZFP36

Gene set: Alternation Methylation Aza Leiomyoma GSE138045 1
Study: GSE138045
